# CPC006 SW620 6H-tw 37-10.0

Organism: Homo sapiens
Source: Enrichr library LINCS L1000 Chem Pert
Set type: genes differentially expressed after treatment with a drug or compound
Resource: https://clue.io/

Up-regulated or higher (133):
AASS ABCA5 ABCA6 ACSBG1 ACTG1 ADAM11 ADAM17 ADAM28 ADH5 ADIPOR1 AGPAT1 AHNAK AKR1B1 ALOX5AP AP1M2 APMAP AQP1 ARHGAP33 ARHGAP35 ARHGEF3 ARID1A ARPC2 ASIC2 ASPN ASRGL1
ASXL2 ATG9A ATP2B1 ATP2B3 ATP2B4 ATP2C1 ATXN2L B9D2 BAP1 BBIP1 BBS4 BCLAF1 BHLHE40 BIRC2 CACNG5 CALM1 CALR CAPG CAPN10 CAPZA2 CARMIL1 CASP5 CAV2 CCDC106 CCHCR1
CCL18 CCL25 CCR9 CD44 CDC40 CDC45 CDH3 CENPS CEP72 CEP76 CHD8 CLN8 COL1A1 COLGALT2 CPD CREB3L1 CRIM1 CTF1 CYLD DDIT4 DLGAP4 DNAI2 DNAJB4 EIF2B3 EN1
ENDOU ETV2 EXT1 FAIM FAM149B1 FBXL12 FGF5 FRMPD1 GTF2H3 GULP1 GZMA H2BC8 HBB HEBP1 HEMK1 HLA-DRA HLF HLTF HNRNPAB HOMER2 HSD17B11 IFT122 IGF1R IGKC IL21R
IL22RA1 INHBE INTS3 JPT2 KBTBD2 LAP3 LHCGR MRPS16 MYO10 NALF1 NPRL2 PAX4 PKP3 PLCE1 PNMA2 PPIL2 RADX RAI14 RBMX REEP5 RHOV SH3BP5 SLC27A3 SLC5A6 SMC1A
TMEM59L UTP14A WSB1 ZNF329 ZWILCH ZWINT ZXDB ZXDC

Down-regulated or lower (58):
ACRV1 ADCY2 AKIRIN2-AS1 AKR1A1 ALDH6A1 AMOT APAF1 ATP6V0E1 ATP8B4 ATRN ATRX BABAM2 BCAT1 BPIFA1 CALCRL CAPNS1 CAPRIN1 CASP3 CENPA CEP104 COPB2 CPOX DAXX DCAF8 DHRS2
DKC1 DNAJB1 EED EGFR ELF5 ELSPBP1 ERBB2 FKBP4 FUBP1 GABBR1 GM2A GNRHR GPAA1 GPD2 HHLA1 HROB IGF1R IL13RA1 ITPK1 NALF2 NGRN OXCT1 PFKL RUVBL1 SGF29
SKP1 SNX3 SPAG7 STAT5B TAC1 TFDP1 TIMM17B WSB1
